# Clofarabine_SW 1088

Organism: Homo sapiens
Source: Harmonizome dataset Tahoe Therapeutics Tahoe 100M Perturbation Atlas
Set type: drug perturbation
Association: gene-drug perturbation associations by differential expression of gene following drug perturbation
Measurement: gene expression by RNA-seq

Clofarabine perturbation in SW 1088 cell line (Tahoe Therapeutics)

Increased expression (100):
MT2A, PTMA, AKAP12, RPS6, LMO7, CXCL8, SERPINE1, RBM15, RPS3, BHLHE40, RPS8, RPL35A, CEMIP, RPL23, MAP4K4, UBR5, TAPBP, GOLGB1, NPM1, PPFIBP1, ITGA2, NAV1, FXR1, NR3C1, GDNF,
APOLD1, APLP2, ERC2, B2M, WDFY2, RNF145, HNRNPA1, BCLAF1, HNRNPU, RPLP2, DSCAM, RPL9, ETS1, NPEPPS, PCBP2, NFKBIA, RPS16, ROBO2, TPM3, CBX3, RPL15, OGT, SET, ZNF451, TPI1,
GYS1, SBNO1, BTBD9, FAM120A, TOMM20, NIBAN2, ADAR, PPP2R5C, NCKAP1, POM121C, BIRC3, ATRX, MTHFD2, PNN, ARRDC3, SF3B1, WWOX, PHC3, WNT5A, IRF2BP2, EFHD2, ARHGAP32, ATP11A, INTS6, PKM,
HSP90AB1, SETD2, JUN, RPL26, CMIP, PHIP, TNS3, MPRIP, ADNP, USPL1, RPL37A, WDR45B, PDE4D, ZNF395, MYL6, RPS12, STAT1, PTGES2, ARHGEF10, SLC25A5, DUSP6, HNRNPA2B1, RPS19, EIF4G2, ITM2C

Decreased expression (100):
HSPA5, TGFBI, COL6A3, COL1A2, CALU, LOX, HLA-B, SPARC, COL1A1, SEMA5A, HYCC1, IGFBP3, CALR, KCNMA1, EGFR, ROBO1, KANSL1, AUTS2, VCL, UBC, AKAP9, GAPDH, COL6A1, FTH1, NRXN3,
UBE2H, LOXL2, ATP13A3, SEC24D, HLA-C, LUC7L2, TFPI, HIBADH, RABGEF1, CALD1, GLIS3, POLR2A, TPM4, SSBP2, DKK3, KAZN, SLC16A1, SLC2A1, F3, SMYD3, HIP1, DPYD, PHKB, NF1, ABCA1,
ITCH, HDLBP, TUBB, CLIC4, LAMA4, TLK1, VPS13B, AHR, TIMP3, SEC22A, EXT1, ANKRD11, MAPK8, TAX1BP1, CANX, HPCAL1, RASAL2, ZC3HAV1, MBD5, HMGA2, HSP90B1, CDK6, TRRAP, PHLDA1, PRELID2,
PDPK1, TMEM165, SLC8A1, RTN4, ASCC3, PDIA5, ARHGAP24, AK1, ELF2, AHNAK, SOD2, ANKRD28, DYM, ERO1A, COL6A2, NDFIP1, CAMTA1, ASAP1, SEPTIN7, ANKIB1, MKLN1, COL5A2, GOLGA4, CYP1B1, LAMC1
